Gene set: LY-294002-6945
Species: Homo sapiens
Database: Harmonizome dataset CMAP Signatures of Differentially Expressed Genes for Small Molecules
Set type: small molecule perturbation
Association: gene-small molecule associations by differential expression of gene following small molecule perturbation
Measurement: gene expression by microarray

Increased expression (100):
BCL6, SPTLC2, ZBTB1, DCAF11, WSB1, RPL10, CTC1, H2AC8, AUTS2, NEDD9, H2BC11, RNF19B, H2BC7, RSL1D1, PCLO, H1-2, KLHL24, MAFF, MAPK8IP3, H2BC10, MIR622, H2BC17, H2AC11, NR3C1, CCNG2,
TUFT1, INPP5K, RPS6KA5, H2AC17, PIK3IP1, H3C2, SNAPC3, SMIM7, TXNIP, H2BC9, PDE4DIP, CNNM4, SIK1, NR4A2, ZKSCAN1, PMS2P2, COQ8A, BTG1, KDM4B, RNF31, DNAJB4, HEXIM1, IFI6, SMURF1, DTX2,
RPL23AP32, TRAFD1, APOLD1, ARK2N, HBP1, GLS, H3C10, ZNF428, SPSB3, CBLB, ETV5, CALHM2, ATG13, LRRFIP1, APPBP2, H2BC8, KDM3A, RHOBTB2, ADPRM, MITF, MICOS10P1, ARHGAP29, RUNX1, H2AC25, H2AC6,
H4C4, PNRC1, ADARB1, TRIM66, SERPINI1, GRB7, LMO2, GLI3, MMP19, KIAA0319L, NFIB, OR7E47P, MNT, H2BC21, HNRNPA1, FZD7, H2BC6, N4BP2L2, IRS2, IER5, H2BC5, FYN, STX7, EGR1, DEPTOR

Decreased expression (99):
SLC35F6, CA2, PACSIN3, ZNF165, ZIC1, RWDD3, POLE2, STX17, MSX1, VRK1, AARSD1, MLLT11, SLC6A14, SNUPN, IFNGR2, TSEN2, LAMA3, USP18, MAP6D1, TGIF2, INAVA, SLC2A6, SNORA21, TSSC4, DENND1B,
LRFN4, SPHK1, ZKSCAN3, MYBBP1A, LY6D, DNAJA1, MAGOHB, POLD3, NHLRC2, RASSF1, IL17RB, LOC100287590, SLC16A6, P2RY6, CBFA2T3, OXTR, DNM1, SOBP, DKK1, SMCO4, PHF10, CEBPA, SPINK4, RAI14, PDZK1,
BAG2, ADORA2B, BRINP3, GJA1, PRR15L, TRIM26, FLT4, TEDC2, MCM10, ERN2, B4GALNT1, KIAA0753, SH2B2, GTF3C5, HSPA4L, EGR3, RAD51AP1, SLC25A20, TMEM168, SPC25, PLAC8, CIAO3, CDC7, SLC38A12, ITGA5,
MYD88, KCNN4, SEC61A2, ZCCHC10, SFN, C2CD2, GDPD3, LMCD1, CTPS1, COCH, UBL4A, VPS39, P2RY2, APH1B, TRMT61B, MATCAP2, MAFB, GMPPB, DLEU2, HEATR3, NALF2, HSPA2, TIMM50, GINS1
